Organism: Homo sapiens
Source: CM4AI KOLF21J CRISPRi Gene Perturbation Atlas, Harmonizome

Up-regulated genes (247):
CYP2B6, PSORS1C1, PTTG2, CCNP, ALPK2, SCARF1, CHRFAM7A, NME5, ELOVL4, KYNU, AQP9, AASS, EMP1, CACNB2, ZNF500, UPB1, GGTA1, HNF1B, CCDC149, STAB2, RSAD2, WFDC8, C6orf118, ZNF471, TMEFF1,
LEP, OR2J3, CACNA2D2, CCDC13, NSUN5, ZNF296, ECM1, NOC2L, SDAD1, FGFBP2, RNASE1, C5AR2, DGCR6, CD38, TMED6, HIVEP3, MORN5, DRD4, SETSIP, ACRBP, ACSM4, INTS14, MYO7B, KIFBP, PROP1,
SIGLEC10, NCKAP1L, CD274, POLL, LARGE1, ARHGEF33, KLHL17, FBXO47, PCDHB9, PTGER4, SHE, SRRM5, MRPS34, TRAF3IP3, NXPE4, OR6A2, GREM1, LMX1B, ANXA13, PLET1, GPR12, TCERG1L, ANK2, SNAI2, UPK1A,
NHERF4, S100B, TTR, HTR4, RNF39, TGM3, LRRC73, GRID2, HKDC1, PRRT1, LCNL1, PTPN7, NKPD1, NELL1, GOLGA6L4, SMPD2, PNLIPRP2, SAMD11, CGGBP1, LST1, PPIF, SLC34A2, STARD6, GARIN1A, CCR3,
CRYGA, CLEC4D, BTNL3, IL17C, HLA-G, FARP2, BMS1, TUBA3D, DNAH1, SOST, CNR1, PBX4, INPP1, CLNK, EFCAB3, CFAP47, FETUB, AP3M2, GLIPR1L2, UMOD, RGS11, AZGP1, CKAP2, EPB41L4B, IRF4,
GMFG, KLK4, GSTT2, PSG3, KCTD17, S100A1, LOC122526780, CD177, MBOAT4, OR51L1, SAP18, TREH, STX8, HSD17B13, MYCT1, PGAP3, TEX26, NEFL, C1orf87, ZMYND10, HBQ1, KCNK9, PFN4, INPP5J, UNCX,
ZNF273, GPR101, GATA1, SMYD1, LOC124900192, PYCARD, TTBK1, CYFIP2, CLIP4, S100A14, YIPF4, LY6G6D, SLC35F6, CALN1, HLA-DPA1, HPN, CD79A, HOMER3, TRABD2A, FCER1G, PTGER2, OR4E1, CD200R1, PTPRN, DTL,
SCIN, HCST, MYOCOS, GALNT7, SEMG1, C10orf67, HTR2B, UNC5C, MDGA1, PTPN22, FAM47E, OXCT2, ADCY6, TLR7, GNAT2, GDF6, MAP4K2, RNF113B, POTEI, ZNF254, ITIH2, EXTL1, C14orf180, BTLA, ANKRD7,
PEAK1, ACKR1, SIM2, CYP2C8, ZBED8, STRIT1, GREP1, SH2D7, TMEM215, IL17B, IZUMO3, MYBPHL, CABP4, DES, EXD3, CDH17, C9orf50, KCTD21, SNTN, ARHGAP9, PRG4, PLEKHM3, MAGI2, PLCL2, MRGPRX3,
MORC1, OLFML1, C2CD4D, TBC1D10B, RUMY1, C19orf18, PARVG, OR52N2, FRMPD2, SPDYE17, PITX3, OLAH, SHCBP1L, CPED1, P2RY6, SMIM41, TSGA10, A2ML1, DCN, PTGS2, ICAM1, MAJIN

Silenced gene: BCAR1
